Temuterkib_NCI-H1792
Homo sapiens, Harmonizome dataset Tahoe Therapeutics Tahoe 100M Perturbation Atlas

Temuterkib perturbation in NCI-H1792 cell line (Tahoe Therapeutics)

Set type: drug perturbation
Association: gene-drug perturbation associations by differential expression of gene following drug perturbation
Measurement: gene expression by RNA-seq

Increased expression (100):
CD44, FNDC3B, NHS, CAMK1D, SMAD3, IMMP2L, LRMDA, ABTB2, PDE4D, SIPA1L1, FN1, ITGA2, PALM2AKAP2, EFNA5, RAD51B, NAV2, ATXN1, EXT1, EGFR, DCBLD2, ASPH, HIVEP2, PITPNC1, MAGI2, HMGA2,
NTN4, SOD2, MACF1, MYO10, NR3C1, FAM20C, PSD3, EDIL3, ERRFI1, AGAP1, KYNU, GFPT2, DST, MAP4K4, MYH9, SYT1, DYNC1H1, PRKCA, ZSWIM6, SVIL, VCL, EEF2, MYC, ELL2, NFATC2,
FAM107B, ANO6, KCNMA1, ZBTB20, TGM2, BCAS3, GLCCI1, AHNAK, ECE1, MAML2, LHFPL2, GBE1, SEPTIN9, LTBP1, TRIO, GRB10, TBC1D8, STK38L, WWTR1, MAML3, LOX, NAV1, LOXL2, KCTD16, ZNF804A,
OS9, LRP1B, KSR1, COL7A1, DPYD, TEAD1, LDHA, WLS, HDAC4, ITPR1, GALNT18, TXNRD1, ETV6, IL6ST, EXOC6B, PLEC, CCSER1, KIAA1217, CLIC4, CDH13, GPC6, VEGFC, ARID1B, TBL1X, INPP4B

Decreased expression (100):
TMSB10, FTL, VIM, GOLGA4, HSPA5, STC1, PTMA, IGFBP3, HSP90B1, RICTOR, RBPJ, RIOK3, ZFP36L1, RPS19, MRPS6, SETD5, RPS8, CXCL8, S100A6, WSB1, KMT2C, LMAN1, NAP1L1, RPLP1, RAB1A,
TPT1, ERO1A, PDGFA, UBA6, BTG1, DLG1, B2M, RABGEF1, P4HB, RPLP0, FAM13A, NDRG1, GNAS, USP3, KDM3A, RBM39, TFPI2, RPL35A, ARID4B, LOC102724023, EIF1, WDR45B, FTH1, TTC3, HMGA1,
AP3S1, PRRC2C, SDK1, SPAG9, PDIA3, UBR5, RPL37A, RPS3, PIAS2, RPL36, ITCH, NAMPT, RPS6, FAM162A, PABPC1, WAC, BASP1, STRN3, YBX1, OGA, MEF2A, MARCKS, MAP3K2, ANKRD11, COXFA4L3,
SCD, SRP54, PIK3C2A, RPL18, UGP2, NPEPPS, YY1, RPS13, ADAMTS6, RNF145, HILPDA, CNOT2, CCDC88A, PFN1, KPNB1, RPL11, DENND4A, NGLY1, TIMP1, CD55, ESYT2, MINDY2, HIP1, VDAC1, RPL26
